Set: TAK-733_HCT15
Species: Homo sapiens
Database: Harmonizome dataset Tahoe Therapeutics Tahoe 100M Perturbation Atlas
Description: TAK-733 perturbation in HCT15 cell line (Tahoe Therapeutics)
Set type: drug perturbation
Association: gene-drug perturbation associations by differential expression of gene following drug perturbation
Measurement: gene expression by RNA-seq

Increased expression (100):
EEF2 GAPDH MYH9 PABPC1 LOC112694756 PLEC HSPA8 P4HA1 EEF1A1 LDHA GBE1 KRT18 HUWE1 DSCAM SRRM2 DYNC1H1 HNRNPA1 HSP90AB1 KRT8 VEGFA EIF4G2 CANX FAT1 SPTAN1 RPL3
RAB7A FLNA WNK1 RACK1 AFF4 PRRC2C ANXA2 APLP2 JUN APP PRRC2B EGR1 NUMA1 PFKFB3 PATJ ICAM1 SPTBN1 HSP90AA1 SET FUS SON PRELID2 HIVEP2 KIF5B PPP1R15A
DDX17 EIF4G1 AGAP1 EIF4B PLOD2 SFTPA2 BRD2 CSNK1A1 HDLBP LOC102724023 CREBBP PRRC2A DNAJC5 BHLHE40 ENO1 PCM1 TPM3 EIF3A MED13 PGK1 UBR4 SFPQ KMT2C SUPT6H IMMP2L
MED15 CTNND1 ARHGEF12 TPI1 MKI67 HOXB9 ILF3 PUM1 CTTN TOR1AIP2 RPLP0 NONO MAP2K1 MACF1 WAC UBR5 SNRNP200 IL6ST DDX3X RBM5 SERPINB1 MINK1 RAD23B MPRIP COPA

Decreased expression (100):
- PTMA (prothymosin alpha)
- TMSB10 (thymosin beta 10)
- RAD51B (RAD51 paralog B)
- RPL35A (ribosomal protein L35a)
- HSPA5 (heat shock protein family A (Hsp70) member 5)
- RPS6 (ribosomal protein S6)
- TPT1 (tumor protein, translationally-controlled 1)
- SERINC5 (serine incorporator 5)
- ERRFI1 (ERBB receptor feedback inhibitor 1)
- RPLP1 (ribosomal protein lateral stalk subunit P1)
- HMGA2 (high mobility group AT-hook 2)
- RPLP2 (ribosomal protein lateral stalk subunit P2)
- RPS24 (ribosomal protein S24)
- DIAPH3 (diaphanous related formin 3)
- EGFR (epidermal growth factor receptor)
- ARF4 (ARF GTPase 4)
- RPL34 (ribosomal protein L34)
- RPS19 (ribosomal protein S19)
- DLG1 (discs large MAGUK scaffold protein 1)
- MT2A (metallothionein 2A)
- TPM4 (tropomyosin 4)
- WWOX (WW domain containing oxidoreductase)
- HMGA1 (high mobility group AT-hook 1)
- SBF2 (SET binding factor 2)
- SCD (stearoyl-CoA desaturase)
- HMGB1 (high mobility group box 1)
- TBC1D22A (TBC1 domain family member 22A)
- RPS29 (ribosomal protein S29)
- CADPS (calcium dependent secretion activator)
- POTEF (POTE ankyrin domain family member F)
- RBPJ (recombination signal binding protein for immunoglobulin kappa J region)
- RPS25 (ribosomal protein S25)
- RPL31 (ribosomal protein L31)
- FNDC3B (fibronectin type III domain containing 3B)
- RPS14 (ribosomal protein S14)
- MBD5 (methyl-CpG binding domain protein 5)
- SMC4 (structural maintenance of chromosomes 4)
- RPS27A (ribosomal protein S27a)
- ZCCHC7 (zinc finger CCHC-type containing 7)
- TUBA1B (tubulin alpha 1b)
- S100A6 (S100 calcium binding protein A6)
- APBB2 (amyloid beta precursor protein binding family B member 2)
- ZRANB3 (zinc finger RANBP2-type containing 3)
- ITGB4 (integrin subunit beta 4)
- RPL27 (ribosomal protein L27)
- GPRC5A (G protein-coupled receptor class C group 5 member A)
- ACTG1 (actin gamma 1)
- VIM (vimentin)
- MSI2 (musashi RNA binding protein 2)
- RPS11 (ribosomal protein S11)
- GCC2 (GRIP and coiled-coil domain containing 2)
- RPL37A (ribosomal protein L37a)
- BRIP1 (BRCA1 interacting DNA helicase 1)
- ESYT2 (extended synaptotagmin 2)
- SLCO1B3-SLCO1B7 (SLCO1B3-SLCO1B7 readthrough)
- DEK (DEK proto-oncogene)
- MGAT5 (alpha-1,6-mannosylglycoprotein 6-beta-N-acetylglucosaminyltransferase)
- ANKIB1 (ankyrin repeat and IBR domain containing 1)
- MED13L (mediator complex subunit 13L)
- IGF2 (insulin like growth factor 2)
- CCND1 (cyclin D1)
- TOP2A (DNA topoisomerase II alpha)
- RPS13 (ribosomal protein S13)
- RPL37 (ribosomal protein L37)
- RPL11 (ribosomal protein L11)
- PHLDB2 (pleckstrin homology like domain family B member 2)
- SCAPER (S-phase cyclin A associated protein in the ER)
- ENO2 (enolase 2)
- SUPT3H (SPT3 homolog, SAGA and STAGA complex component)
- MYOF (myoferlin)
- MCL1 (MCL1 apoptosis regulator, BCL2 family member)
- REV3L (REV3 like, DNA directed polymerase zeta catalytic subunit)
- PARD3 (par-3 family cell polarity regulator)
- RNF43 (ring finger protein 43)
- AP3B1 (adaptor related protein complex 3 subunit beta 1)
- CLDN7 (claudin 7)
- RPL27A (ribosomal protein L27a)
- RTN4 (reticulon 4)
- PTPRK (protein tyrosine phosphatase receptor type K)
- CEP128 (centrosomal protein 128)
- ECT2 (epithelial cell transforming 2)
- LDHB (lactate dehydrogenase B)
- NKTR (natural killer cell triggering receptor)
- RPS15 (ribosomal protein S15)
- NUCB2 (nucleobindin 2)
- HELLS (helicase, lymphoid specific)
- PFN1 (profilin 1)
- RPS21 (ribosomal protein S21)
- AIG1 (androgen induced 1)
- BRCA1 (BRCA1 DNA repair associated)
- NBEAL1 (neurobeachin like 1)
- JMJD1C (jumonji domain containing 1C)
- PRC1 (protein regulator of cytokinesis 1)
- UQCRB (ubiquinol-cytochrome c reductase binding protein)
- ANK3 (ankyrin 3)
- NOP58 (NOP58 ribonucleoprotein)
- TUT4 (terminal uridylyl transferase 4)
- CD55 (CD55 molecule (Cromer blood group))
- FTL (ferritin light chain)
- RPS20 (ribosomal protein S20)
